Gene list: MGS1018 Murine C2C12 myotube 24h diff v 0h diff GSE11415
Species: Mus musculus
Database: Enrichr library SysMyo Muscle Gene Sets
Study: GSE11415
Set type: genes differentially expressed in disease samples or models against controls
Resource: http://sys-myo.rhcloud.com/

Down-regulated or lower (60):
- 2610008E11Rik (RIKEN cDNA 2610008E11 gene)
- 2610021A01Rik (RIKEN cDNA 2610021A01 gene)
- 8430429K09Rik (RIKEN cDNA 8430429K09 gene)
- Ackr3 (atypical chemokine receptor 3)
- Acyp1 (acylphosphatase 1)
- Adamtsl3 (ADAMTS-like 3)
- Armcx1 (armadillo repeat containing, X-linked 1)
- Bhlhb9 (basic helix-loop-helix domain containing, class B9)
- Casp8ap2 (caspase 8 associated protein 2)
- Ccdc88a (coiled coil domain containing 88A)
- Cd302 (CD302 antigen)
- Cfh (complement component factor h)
- Cib4 (calcium and integrin binding family member 4)
- Cklf (chemokine-like factor)
- Clk1 (CDC-like kinase 1)
- Clybl (citrate lyase beta like)
- Cpap (centrosome assembly and centriole elongation protein)
- Ctxn3 (cortexin 3)
- Dnajc12 (DnaJ heat shock protein family (Hsp40) member C12)
- Dync1i1 (dynein cytoplasmic 1 intermediate chain 1)
- Dync2li1 (dynein cytoplasmic 2 light intermediate chain 1)
- Eid1 (EP300 interacting inhibitor of differentiation 1)
- Ereg (epiregulin)
- Fetub (fetuin beta)
- Fnbp1l (formin binding protein 1-like)
- Fyb1 (FYN binding protein 1)
- Gas2 (growth arrest specific 2)
- Gem (GTP binding protein overexpressed in skeletal muscle)
- Gm13880 (predicted gene 13880)
- Gm527 (predicted gene 527)
- Gpr137b (G protein-coupled receptor 137B)
- Haspin (histone H3 associated protein kinase)
- Haus8 (4HAUS augmin-like complex, subunit 8)
- Il12a (interleukin 12a)
- Kbtbd7 (kelch repeat and BTB (POZ) domain containing 7)
- Larp6 (La ribonucleoprotein 6, translational regulator)
- Lrif1 (ligand dependent nuclear receptor interacting factor 1)
- Mycl (Mycl proto-oncogene, bHLH transcription factor)
- Nmrk1 (nicotinamide riboside kinase 1)
- Npat (nuclear protein in the AT region)
- Pigp (phosphatidylinositol glycan anchor biosynthesis, class P)
- Ppip5k2 (diphosphoinositol pentakisphosphate kinase 2)
- Prkra (protein kinase, interferon inducible double stranded RNA dependent activator)
- Ptbp2 (polypyrimidine tract binding protein 2)
- Ptbp3 (polypyrimidine tract binding protein 3)
- Rbm3 (RNA binding motif (RNP1, RRM) protein 3)
- Rpl36a (ribosomal protein L36A)
- Sanbr (SANT and BTB domain regulator of CSR)
- Nat2 (N-acetyltransferase 2 (arylamine N-acetyltransferase))
- Slc38a6 (solute carrier family 38, member 6)
- Tmem182 (transmembrane protein 182)
- Usp33 (ubiquitin specific peptidase 33)
- Vkorc1l1 (vitamin K epoxide reductase complex, subunit 1-like 1)
- Zfp1006 (zinc finger protein 1006)
- Zfp217 (zinc finger protein 217)
- Zfp418 (zinc finger protein 418)
- Zfp53 (zinc finger protein 53)
- Zfp667 (zinc finger protein 667)
- Zfyve16 (zinc finger, FYVE domain containing 16)
- Zic1 (zinc finger protein of the cerebellum 1)
